Set: CPC006 HA1E 6H-dg-041-40.0
Species: Homo sapiens
Database: Enrichr library LINCS L1000 Chem Pert
Set type: genes differentially expressed after treatment with a drug or compound
Resource: https://clue.io/

Up-regulated or higher (131):
- ABCA1 (ATP binding cassette subfamily A member 1)
- ABCA4 (ATP binding cassette subfamily A member 4)
- ACLY (ATP citrate lyase)
- ACP1 (acid phosphatase 1)
- ADAM10 (ADAM metallopeptidase domain 10)
- ADCY2 (adenylate cyclase 2)
- ADCYAP1 (adenylate cyclase activating polypeptide 1)
- ADH5 (alcohol dehydrogenase 5 (class III), chi polypeptide)
- AGPAT1 (1-acylglycerol-3-phosphate O-acyltransferase 1)
- AKR1C2 (aldo-keto reductase family 1 member C2)
- AMDHD2 (amidohydrolase domain containing 2)
- ANP32A (acidic nuclear phosphoprotein 32 family member A)
- AP2S1 (adaptor related protein complex 2 subunit sigma 1)
- APOE (apolipoprotein E)
- ARHGEF3 (Rho guanine nucleotide exchange factor 3)
- ARID5A (AT-rich interaction domain 5A)
- ASRGL1 (asparaginase and isoaspartyl peptidase 1)
- BBLN (bublin coiled coil protein)
- BCL2L14 (BCL2 like 14)
- BTBD2 (BTB domain containing 2)
- BTF3P11 (basic transcription factor 3 pseudogene 11)
- C2CD5 (C2 calcium dependent domain containing 5)
- C5 (complement C5)
- CA4 (carbonic anhydrase 4)
- CABP5 (calcium binding protein 5)
- CARMIL1 (capping protein regulator and myosin 1 linker 1)
- CASP5 (caspase 5)
- CBLL1 (Cbl proto-oncogene like 1)
- CCDC144A (coiled-coil domain containing 144A)
- CCDC22 (CCC complex scaffolding subunit CCDC22)
- CCL25 (C-C motif chemokine ligand 25)
- CD40 (CD40 molecule)
- CDH3 (cadherin 3)
- CDHR1 (cadherin related family member 1)
- CDKL1 (cyclin dependent kinase like 1)
- CEP76 (centrosomal protein 76)
- CEP83 (centrosomal protein 83)
- CFH (complement factor H)
- CHEK1 (checkpoint kinase 1)
- CLDN7 (claudin 7)
- CNTN1 (contactin 1)
- COL1A1 (collagen type I alpha 1 chain)
- COL8A2 (collagen type VIII alpha 2 chain)
- COQ8A (coenzyme Q8A)
- COX16 (cytochrome c oxidase assembly factor COX16)
- CPA4 (carboxypeptidase A4)
- CPD (carboxypeptidase D)
- CPNE3 (copine 3)
- CRCP (CGRP receptor component)
- CTBP2 (C-terminal binding protein 2)
- CTF1 (cardiotrophin 1)
- CYP2J2 (cytochrome P450 family 2 subfamily J member 2)
- CYP2W1 (cytochrome P450 family 2 subfamily W member 1)
- DCAF10 (DDB1 and CUL4 associated factor 10)
- DICER1 (dicer 1, ribonuclease III)
- DNAH9 (dynein axonemal heavy chain 9)
- DNMT3L (DNA methyltransferase 3 like)
- DRD2 (dopamine receptor D2)
- DYNC2LI1 (dynein cytoplasmic 2 light intermediate chain 1)
- EDA (ectodysplasin A)
- ELAVL1 (ELAV like RNA binding protein 1)
- EMC7 (ER membrane protein complex subunit 7)
- EPOR (erythropoietin receptor)
- ERLIN1 (ER lipid raft associated 1)
- ESR1 (estrogen receptor 1)
- ETV5 (ETS variant transcription factor 5)
- FAM13B (family with sequence similarity 13 member B)
- FAM149B1 (family with sequence similarity 149 member B1)
- FBXL12 (F-box and leucine rich repeat protein 12)
- FBXO9 (F-box protein 9)
- FERRY3 (FERRY endosomal RAB5 effector complex subunit 3)
- FGA (fibrinogen alpha chain)
- FOXE1 (forkhead box E1)
- FRS3 (fibroblast growth factor receptor substrate 3)
- FRY (FRY microtubule binding protein)
- FSCN1 (fascin actin-bundling protein 1)
- GDI2 (GDP dissociation inhibitor 2)
- GPD2 (glycerol-3-phosphate dehydrogenase 2)
- GREM2 (gremlin 2, DAN family BMP antagonist)
- GRID2 (glutamate ionotropic receptor delta type subunit 2)
- GYS1 (glycogen synthase 1)
- HCRTR2 (hypocretin receptor 2)
- HDAC1 (histone deacetylase 1)
- HDAC6 (histone deacetylase 6)
- HEMK1 (HemK methyltransferase 1, mitochondrial release factors N(5)-glutamine)
- HLA-B (major histocompatibility complex, class I, B)
- HLF (HLF transcription factor, PAR bZIP family member)
- HNF4G (hepatocyte nuclear factor 4 gamma)
- HSD17B11 (hydroxysteroid 17-beta dehydrogenase 11)
- HSP90B1 (heat shock protein 90 beta family member 1)
- HSPH1 (heat shock protein family H (Hsp110) member 1)
- ICAM1 (intercellular adhesion molecule 1)
- IGHM (immunoglobulin heavy constant mu)
- JPT2 (Jupiter microtubule associated homolog 2)
- JUN (Jun proto-oncogene, AP-1 transcription factor subunit)
- KIF1B (kinesin family member 1B)
- KIF5C (kinesin family member 5C)
- MAIP1 (matrix AAA peptidase interacting protein 1)
- MELK (maternal embryonic leucine zipper kinase)
- MNAT1 (MNAT1 component of CDK activating kinase)
- MVB12B (multivesicular body subunit 12B)
- NOP14-AS1 (NOP14 antisense RNA 1)
- PAX4 (paired box 4)
- PCDH7 (protocadherin 7)
- PHKB (phosphorylase kinase regulatory subunit beta)
- PLCE1 (phospholipase C epsilon 1)
- PLS1 (plastin 1)
- POLD4 (DNA polymerase delta 4, accessory subunit)
- POLE2 (DNA polymerase epsilon 2, accessory subunit)
- PPP1R7 (protein phosphatase 1 regulatory subunit 7)
- PRKAG2 (protein kinase AMP-activated non-catalytic subunit gamma 2)
- PTK2B (protein tyrosine kinase 2 beta)
- PTMA (prothymosin alpha)
- RBM15B (RNA binding motif protein 15B)
- REX1BD (required for excision 1-B domain containing)
- RHOV (ras homolog family member V)
- RPA2 (replication protein A2)
- SMNDC1 (survival motor neuron domain containing 1)
- SNCA (synuclein alpha)
- SQOR (sulfide quinone oxidoreductase)
- STXBP2 (syntaxin binding protein 2)
- SYK (spleen associated tyrosine kinase)
- SYNGR3 (synaptogyrin 3)
- THAP11 (THAP domain containing 11)
- TMEM39B (transmembrane protein 39B)
- TRIM13 (tripartite motif containing 13)
- UBE2C (ubiquitin conjugating enzyme E2 C)
- UBQLN2 (ubiquilin 2)
- UNC93B1 (unc-93B1 regulator of TLR signaling)
- VWA7 (von Willebrand factor A domain containing 7)
- YJU2 (YJU2 splicing factor homolog)

Down-regulated or lower (58):
AAMDC ABCE1 ACOX1 AICDA AMELY ANGEL2 APAF1 ARHGDIA ARMC8 BABAM2 CCHCR1 CDC27 CEP135 CHIC2 CHML CMA1 COPB2 COX7A2 COX7B CSPG4 CTAGE11P CUL4B DAXX DBI DCAF6
DDAH1 DDX3X DNASE1L1 DTX2 E2F1 EGFR ELMO1 GADD45B GNAI3 GTF2E2 GUF1 HLA-DMA ID4 IKZF4 ITIH4 LAMB4 MAPKAPK2 MYDGF NRP1 NTRK2 NUS1P3 OLFML2B PCM1 POP4 PRR5
PYY RECK RNPS1 SLCO5A1 SNHG20 SPAG7 TP53BP1 TUBB6
